Organism: Homo sapiens
Source: Harmonizome dataset NIBR DRUG-seq U2OS MoA Box Gene Expression Profiles
Set type: drug perturbation
Association: gene-drug perturbation associations by differential expression of gene following drug perturbation
Measurement: gene expression by RNA-seq

Increased expression (4):
- MYL2 (myosin light chain 2)
- RPS18 (ribosomal protein S18)
- ESYT3 (extended synaptotagmin 3)
- RPS16 (ribosomal protein S16)

Decreased expression (2):
- CKS2 (CDC28 protein kinase regulatory subunit 2)
- EIF2B4 (eukaryotic translation initiation factor 2B subunit delta)

Set: AA-24-UO04_0.01uM
Dose=0.01uM, 3-(1-methylpiperidin-4-yl)-1H-indol-5-ol, HTR1E agonist;HTR1F agonist targeting HTR1E, HTR1F (Novartis, 2438)
Link: https://pubchem.ncbi.nlm.nih.gov/compound/2438
